# LJP006 PC3 24H-NVP-TAE684-1.11

Organism: Homo sapiens
Source: Enrichr library LINCS L1000 Chem Pert
Set type: genes differentially expressed after treatment with a drug or compound
Resource: https://clue.io/

Up-regulated or higher (51):
MTSS1, PRG2, NTRK2, S100P, DDX3Y, CTSG, CPA3, S100A8, S100A14, PRUNE2, SPINK1, RCAN2, CLC, AQP3, TPSB2, PPL, TSPAN13, TSPAN8, CEACAM6, AZU1, IGF1R, VEGFA, IMPA2, AGR2, GNAI1,
FLRT2, CPM, FOLR1, NDRG1, PSAP, AGTR1, ENO1, LYPD3, TMEM47, ZFAND5, DUSP6, SCGB1D2, DSP, DAB2, LIMCH1, TFF1, SEL1L3, TPSAB1, MAP7, CDH1, S100A9, DACH1, GATM, ABLIM1, H2BC8,
PDGFC

Down-regulated or lower (27):
- IGFBP1 (insulin like growth factor binding protein 1)
- IGFBP3 (insulin like growth factor binding protein 3)
- CXCL1 (C-X-C motif chemokine ligand 1)
- LEF1 (lymphoid enhancer binding factor 1)
- ZBTB18 (zinc finger and BTB domain containing 18)
- MCUB (mitochondrial calcium uniporter dominant negative subunit beta)
- ASPN (asporin)
- UCP2 (uncoupling protein 2)
- TMEM158 (transmembrane protein 158)
- EAPP (E2F associated phosphoprotein)
- RRM2 (ribonucleotide reductase regulatory subunit M2)
- E2F2 (E2F transcription factor 2)
- GLA (galactosidase alpha)
- CYP1B1 (cytochrome P450 family 1 subfamily B member 1)
- MYH10 (myosin heavy chain 10)
- ETV5 (ETS variant transcription factor 5)
- TBX2 (T-box transcription factor 2)
- HOXB6 (homeobox B6)
- GREB1 (growth regulating estrogen receptor binding 1)
- GNA15 (G protein subunit alpha 15)
- CDC25B (cell division cycle 25B)
- LAMP5 (lysosome associated membrane protein 5)
- CXCR4 (C-X-C motif chemokine receptor 4)
- TIMM9 (translocase of inner mitochondrial membrane 9)
- IGHM (immunoglobulin heavy constant mu)
- RGS10 (regulator of G protein signaling 10)
- ELOVL2 (ELOVL fatty acid elongase 2)
